Set: CPC007 A549 6H-ncgc00183696-01-10.0
Species: Homo sapiens
Database: Enrichr library LINCS L1000 Chem Pert
Set type: genes differentially expressed after treatment with a drug or compound
Resource: https://clue.io/

Up-regulated or higher (113):
- ANXA11 (annexin A11)
- ADH5 (alcohol dehydrogenase 5 (class III), chi polypeptide)
- STIMATE (STIM activating enhancer)
- PLCE1 (phospholipase C epsilon 1)
- SIRT3 (sirtuin 3)
- BRAP (BRCA1 associated protein)
- ARHGAP19 (Rho GTPase activating protein 19)
- KIR2DS5 (killer cell immunoglobulin like receptor, two Ig domains and short cytoplasmic tail 5)
- PAGR1 (PAXIP1 associated glutamate rich protein 1)
- CD300A (CD300a molecule)
- ACP5 (acid phosphatase 5, tartrate resistant)
- ZC3H7B (zinc finger CCCH-type containing 7B)
- APC (APC regulator of Wnt signaling pathway)
- IFT122 (intraflagellar transport 122)
- GBE1 (1,4-alpha-glucan branching enzyme 1)
- DRD1 (dopamine receptor D1)
- FLNA (filamin A)
- API5 (apoptosis inhibitor 5)
- ABCC6 (ATP binding cassette subfamily C member 6)
- GP6 (glycoprotein VI platelet)
- MPC2 (mitochondrial pyruvate carrier 2)
- GADD45B (growth arrest and DNA damage inducible beta)
- GHR (growth hormone receptor)
- AKT1 (AKT serine/threonine kinase 1)
- ADSL (adenylosuccinate lyase)
- ABCA4 (ATP binding cassette subfamily A member 4)
- RAP1GAP (RAP1 GTPase activating protein)
- CHRNA9 (cholinergic receptor nicotinic alpha 9 subunit)
- COLGALT2 (collagen beta(1-O)galactosyltransferase 2)
- NMT1 (N-myristoyltransferase 1)
- HS3ST3A1 (heparan sulfate-glucosamine 3-sulfotransferase 3A1)
- PNOC (prepronociceptin)
- GYPA (glycophorin A (MNS blood group))
- APC2 (APC regulator of Wnt signaling pathway 2)
- FOXG1 (forkhead box G1)
- PPP1R14B (protein phosphatase 1 regulatory inhibitor subunit 14B)
- HSPA1A (heat shock protein family A (Hsp70) member 1A)
- TANK (TRAF family member associated NFKB activator)
- DGCR6L (DiGeorge syndrome critical region gene 6 like)
- ADSS2 (adenylosuccinate synthase 2)
- HGD (homogentisate 1,2-dioxygenase)
- CH25H (cholesterol 25-hydroxylase)
- NPY (neuropeptide Y)
- APIP (APAF1 interacting protein)
- RFX5 (regulatory factor X5)
- ITGA2 (integrin subunit alpha 2)
- COL4A3 (collagen type IV alpha 3 chain)
- ADCY2 (adenylate cyclase 2)
- CEP68 (centrosomal protein 68)
- DCLK1 (doublecortin like kinase 1)
- ARRB2 (arrestin beta 2)
- CDC27 (cell division cycle 27)
- RHOV (ras homolog family member V)
- GAPDH (glyceraldehyde-3-phosphate dehydrogenase)
- CDC42EP1 (CDC42 effector protein 1)
- PLS1 (plastin 1)
- C19orf53 (chromosome 19 open reading frame 53)
- ACVR1 (activin A receptor type 1)
- NTRK2 (neurotrophic receptor tyrosine kinase 2)
- RNASET2 (ribonuclease T2)
- CPA2 (carboxypeptidase A2)
- CD55 (CD55 molecule (Cromer blood group))
- CCNB2 (cyclin B2)
- CCDC81 (coiled-coil domain containing 81)
- BTBD3 (BTB domain containing 3)
- COX7C (cytochrome c oxidase subunit 7C)
- ARL4C (ARF like GTPase 4C)
- EIF3M (eukaryotic translation initiation factor 3 subunit M)
- DCK (deoxycytidine kinase)
- COCH (cochlin)
- ERAL1 (Era like 12S mitochondrial rRNA chaperone 1)
- GUCY1B1 (guanylate cyclase 1 soluble subunit beta 1)
- GSG1 (germ cell associated 1)
- TLCD3A (TLC domain containing 3A)
- PAX4 (paired box 4)
- DCAF11 (DDB1 and CUL4 associated factor 11)
- MAP4K5 (mitogen-activated protein kinase kinase kinase kinase 5)
- NOS3 (nitric oxide synthase 3)
- BIRC2 (baculoviral IAP repeat containing 2)
- CGREF1 (cell growth regulator with EF-hand domain 1)
- UTP25 (UTP25 small subunit processome component)
- DKFZP434A062 (uncharacterized LOC26102)
- GRN (granulin precursor)
- FLJ42627 (uncharacterized LOC645644)
- PKP3 (plakophilin 3)
- ATP5PF (ATP synthase peripheral stalk subunit F6)
- FAIM (Fas apoptotic inhibitory molecule)
- CPD (carboxypeptidase D)
- NOSIP (nitric oxide synthase interacting protein)
- ARHGAP35 (Rho GTPase activating protein 35)
- PPARG (peroxisome proliferator activated receptor gamma)
- SUGCT (succinyl-CoA:glutarate-CoA transferase)
- CLU (clusterin)
- TCP11L1 (t-complex 11 like 1)
- POU3F2 (POU class 3 homeobox 2)
- GTF2H3 (general transcription factor IIH subunit 3)
- NKAPD1 (NKAP domain containing 1)
- CD3E (CD3 epsilon subunit of T-cell receptor complex)
- CDKN2D (cyclin dependent kinase inhibitor 2D)
- GFI1 (growth factor independent 1 transcriptional repressor)
- RNH1 (ribonuclease/angiogenin inhibitor 1)
- AASS (aminoadipate-semialdehyde synthase)
- IGFBP1 (insulin like growth factor binding protein 1)
- OGFRL1 (opioid growth factor receptor like 1)
- PSMB8 (proteasome 20S subunit beta 8)
- HDGFL3 (HDGF like 3)
- ATXN10 (ataxin 10)
- DNAH17 (dynein axonemal heavy chain 17)
- EPS8L2 (EPS8 signaling adaptor L2)
- CEP76 (centrosomal protein 76)
- ADAM20 (ADAM metallopeptidase domain 20)
- OLFML2B (olfactomedin like 2B)
- SEC63 (SEC63 protein translocation regulator)

Down-regulated or lower (54):
ABCC5, ADM, AJAP1, AKAP13, APAF1, AQP7, ARHGAP25, ARHGEF17, ATP5MJ, ATP6V0C, BTNL2, CACNA1I, CALCRL, CALM1, CCL8, CDC42EP4, CEMIP2, CHIC2, CHP2, COL4A3, COMMD8, CTSE, CYLC1, DAXX, DUSP1,
EGFR, EID1, FFAR2, FRZB, GRIN1, GTF2E2, GZMK, HROB, IGHM, INVS, IPO9, ITCH, ITGB5, KLK8, LILRB3, MYL9, NR0B1, NR0B2, NSDHL, OXCT1, PHC1, PLEKHH3, PTPRF, RASA1, RPN1,
TFDP1, VPS26C, ZC2HC1C, ZSCAN9
